# LJP007 MCF7 24H-INK-128-10

Organism: Homo sapiens
Source: Enrichr library LINCS L1000 Chem Pert
Set type: genes differentially expressed after treatment with a drug or compound
Resource: https://clue.io/

Up-regulated or higher (181):
LAMB3, PIP, H2AC25, GSTM3, DDIT4, WDR45, MVP, RND3, ELF3, PCCA, OLFM4, DARS1, GABARAPL1, H2AC6, LCN2, INHBB, HES1, TRIM44, DUSP4, TACSTD2, KRT15, STOM, ERBB3, RPL22, TRIM8,
CCNG2, SH3YL1, USP9X, WASL, SAT1, MKRN1, CAPN1, PDCD4, ENSA, CAMLG, CTSL, POLR1D, CYP1B1, CD24, RBPMS, SCUBE2, TGM2, IGBP1, ABCC3, MEIS1, NEDD9, NBPF10, SPATA20, DUSP5, FOXO3,
CD9, TNFRSF10B, GATA3, TFF1, BTG1, DUSP1, CDC50B, AREG, MBTPS1, BNIP3L, SCNN1A, SLC38A1, ORAI3, LETMD1, DEPP1, MTA1, DHRS7, TPP1, NRIP1, NFKBIA, GPNMB, SMAD3, MAFF, IFITM1, LAMA3,
OPTN, MFAP5, MAPT, ZMYM2, CTSB, ITGB5, STC2, PALLD, MTUS1, NAV2, CCDC92, ALDH1A3, GDF15, GOLGA8B, GADD45B, VTCN1, VCL, MYO6, PPL, FOXO4, CCL5, SNHG32, IRS2, PERP, FBXW4,
SLC38A2, KLHL24, RAI2, TXNIP, APOD, SELENOP, TRIM29, ASPN, VPS51, NBR1, TIMM22, HOXB2, TFAP2B, CDKN1C, MYC, TFAP2A, CDH1, SQSTM1, YPEL5, QARS, GPR137B, KLF5, TRIM33, IRS1, HLA-E,
FHL2, POLD4, PROM1, RARRES1, EIF3F, GSN, ERBB2, MLPH, INPP4B, GRN, CAMK2N1, CCN2, SERPINB1, MMP7, CD55, CITED2, KRT19, RUNX3, HSPA2, PSAP, QPCT, RHOQ, ST6GALNAC2, SOX4, NOP53,
LAMC2, MAP2K5, FOXO1, PLAAT3, WIPI1, DSP, S100A14, KIF2C, RAP1GAP, MXI1, CHGB, SRGN, WDTC1, NEAT1, CRIM1, TBC1D8, HBP1, KRT7, EIF4B, CYP4B1, TBX3, LXN, ANXA3, PIK3IP1, CRISP3,
PDZK1IP1, EIF4A2, TPD52L1, AGR2, EGR1, TSC22D3

Down-regulated or lower (149):
- AKR1B10 (aldo-keto reductase family 1 member B10)
- TUBB6 (tubulin beta 6 class V)
- MOCS2 (molybdenum cofactor synthesis 2)
- RAD51C (RAD51 paralog C)
- NIBAN1 (niban apoptosis regulator 1)
- SERPINB2 (serpin family B member 2)
- TUBB2A (tubulin beta 2A class IIa)
- SLC25A14 (solute carrier family 25 member 14)
- ID1 (inhibitor of DNA binding 1)
- ACAT2 (acetyl-CoA acetyltransferase 2)
- ENO1 (enolase 1)
- GRWD1 (glutamate rich WD repeat containing 1)
- ASF1A (anti-silencing function 1A histone chaperone)
- GLIPR1 (GLI pathogenesis related 1)
- MAD2L1 (mitotic arrest deficient 2 like 1)
- TUBB3 (tubulin beta 3 class III)
- CHRNA9 (cholinergic receptor nicotinic alpha 9 subunit)
- CA2 (carbonic anhydrase 2)
- RBP1 (retinol binding protein 1)
- FEN1 (flap structure-specific endonuclease 1)
- EXO1 (exonuclease 1)
- AK4 (adenylate kinase 4)
- BTG3 (BTG anti-proliferation factor 3)
- GAL (galanin and GMAP prepropeptide)
- CCNA2 (cyclin A2)
- MAGOHB (mago homolog B, exon junction complex subunit)
- AGT (angiotensinogen)
- SRSF2 (serine and arginine rich splicing factor 2)
- PHGDH (phosphoglycerate dehydrogenase)
- TIPIN (TIMELESS interacting protein)
- SHC1 (SHC adaptor protein 1)
- RFC3 (replication factor C subunit 3)
- MYBL2 (MYB proto-oncogene like 2)
- KRAS (KRas proto-oncogene, GTPase)
- DHFR (dihydrofolate reductase)
- ASF1B (anti-silencing function 1B histone chaperone)
- SELENOW (selenoprotein W)
- NDN (necdin, MAGE family member)
- MCAM (melanoma cell adhesion molecule)
- HEY1 (hes related family bHLH transcription factor with YRPW motif 1)
- CKB (creatine kinase B)
- SHCBP1 (SHC binding and spindle associated 1)
- HIGD1A (HIG1 hypoxia inducible domain family member 1A)
- PRKACB (protein kinase cAMP-activated catalytic subunit beta)
- GUCY1A1 (guanylate cyclase 1 soluble subunit alpha 1)
- GATM (glycine amidinotransferase)
- MAGEA6 (MAGE family member A6)
- ARHGDIA (Rho GDP dissociation inhibitor alpha)
- POLE2 (DNA polymerase epsilon 2, accessory subunit)
- DSCC1 (DNA replication and sister chromatid cohesion 1)
- PSRC1 (proline and serine rich coiled-coil 1)
- CEP55 (centrosomal protein 55)
- MRTO4 (MRT4 homolog, ribosome maturation factor)
- PLK1 (polo like kinase 1)
- MELK (maternal embryonic leucine zipper kinase)
- MAGEA3 (MAGE family member A3)
- CSRP2 (cysteine and glycine rich protein 2)
- HAUS7 (HAUS augmin like complex subunit 7)
- ID3 (inhibitor of DNA binding 3)
- RRM2 (ribonucleotide reductase regulatory subunit M2)
- ID2 (inhibitor of DNA binding 2)
- ENC1 (ectodermal-neural cortex 1)
- FABP5 (fatty acid binding protein 5)
- CIT (citron rho-interacting serine/threonine kinase)
- COPS7A (COP9 signalosome subunit 7A)
- ZWINT (ZW10 interacting kinetochore protein)
- NTRK2 (neurotrophic receptor tyrosine kinase 2)
- GABPB1 (GA binding protein transcription factor subunit beta 1)
- TM6SF1 (transmembrane 6 superfamily member 1)
- FGFR3 (fibroblast growth factor receptor 3)
- PBK (PDZ binding kinase)
- RFC2 (replication factor C subunit 2)
- OIP5 (Opa interacting protein 5)
- STRA13
- ADRM1 (ADRM1 26S proteasome ubiquitin receptor)
- SPINK5 (serine peptidase inhibitor Kazal type 5)
- TUBG1 (tubulin gamma 1)
- CDKN3 (cyclin dependent kinase inhibitor 3)
- ASCL1 (achaete-scute family bHLH transcription factor 1)
- TMPO (thymopoietin)
- TPSB2 (tryptase beta 2)
- SERPINA1 (serpin family A member 1)
- FCER1A (Fc epsilon receptor Ia)
- TSPAN13 (tetraspanin 13)
- GTSE1 (G2 and S-phase expressed 1)
- LAPTM4B (lysosomal protein transmembrane 4 beta)
- TPSAB1 (tryptase alpha/beta 1)
- PPIF (peptidylprolyl isomerase F)
- DTL (denticleless E3 ubiquitin protein ligase adapter)
- TCTN1 (tectonic family member 1)
- SRM (spermidine synthase)
- FABP7 (fatty acid binding protein 7)
- TAGLN2 (transgelin 2)
- MYCBP (MYC binding protein)
- RCAN2 (regulator of calcineurin 2)
- TRIP13 (thyroid hormone receptor interactor 13)
- CCNE2 (cyclin E2)
- GEMIN2 (gem nuclear organelle associated protein 2)
- YKT6 (YKT6 vesicular SNARE protein)
- DNA2 (DNA replication helicase/nuclease 2)
- UCHL5 (ubiquitin C-terminal hydrolase L5)
- SCG5 (secretogranin V)
- PXMP2 (peroxisomal membrane protein 2)
- RPA3 (replication protein A3)
- GINS2 (GINS complex subunit 2)
- GGCT (gamma-glutamylcyclotransferase)
- UBE2N (ubiquitin conjugating enzyme E2 N)
- IMPA2 (inositol monophosphatase 2)
- LMO4 (LIM domain only 4)
- MCM10 (minichromosome maintenance 10 replication initiation factor)
- NCAPH (non-SMC condensin I complex subunit H)
- UBE2S (ubiquitin conjugating enzyme E2 S)
- KIF14 (kinesin family member 14)
- GJA1 (gap junction protein alpha 1)
- DLK1 (delta like non-canonical Notch ligand 1)
- ODC1 (ornithine decarboxylase 1)
- SPC25 (SPC25 component of NDC80 kinetochore complex)
- PLEKHJ1 (pleckstrin homology domain containing J1)
- POLR2E (RNA polymerase II, I and III subunit E)
- CDK1 (cyclin dependent kinase 1)
- GPX3 (glutathione peroxidase 3)
- MYBL1 (MYB proto-oncogene like 1)
- MAGEA12 (MAGE family member A12)
- TPPP3 (tubulin polymerization promoting protein family member 3)
- FAH (fumarylacetoacetate hydrolase)
- STMN1 (stathmin 1)
- ADISSP (adipose secreted signaling protein)
- RAD51AP1 (RAD51 associated protein 1)
- SDC2 (syndecan 2)
- CDC6 (cell division cycle 6)
- GFAP (glial fibrillary acidic protein)
- CDC42 (cell division cycle 42)
- GINS1 (GINS complex subunit 1)
- PTPRN2 (protein tyrosine phosphatase receptor type N2)
- TK1 (thymidine kinase 1)
- DCK (deoxycytidine kinase)
- SNRPA1 (small nuclear ribonucleoprotein polypeptide A')
- SLN (sarcolipin)
- BIRC5 (baculoviral IAP repeat containing 5)
- PCNA (proliferating cell nuclear antigen)
- CDCA3 (cell division cycle associated 3)
- SKP2 (S-phase kinase associated protein 2)
- ATAD2 (ATPase family AAA domain containing 2)
- DYNLT1 (dynein light chain Tctex-type 1)
- AURKA (aurora kinase A)
- COXFA4L2 (cytochrome c oxidase hypoxia associated subunit FA4L2)
- IL13RA2 (interleukin 13 receptor subunit alpha 2)
- HSPD1 (heat shock protein family D (Hsp60) member 1)
- F3 (coagulation factor III, tissue factor)
